LJP009 PC3 24H-VX-745-0.37
Homo sapiens, Enrichr library LINCS L1000 Chem Pert

Set type: genes differentially expressed after treatment with a drug or compound
Resource: https://clue.io/

Up-regulated or higher (27):
ADGRG6, ALDH1A2, ANK3, ASAH1, ATP8B1, BHLHE41, CCL19, COPE, CSF2RB, CX3CR1, DIPK1A, GNAI2, LOC100272216, LPAR2, LPCAT1, MTUS1, MYBL1, NOTCH2NLA, PCM1, PHLDA2, PPP1R3C, PTGS1, STC1, TCFL5, TMSB15A,
TNFRSF11B, UBE2E3

Down-regulated or lower (40):
- ADIRF (adipogenesis regulatory factor)
- ALDOA (aldolase, fructose-bisphosphate A)
- ANXA1 (annexin A1)
- CADM1 (cell adhesion molecule 1)
- CCN2 (cellular communication network factor 2)
- CD24 (CD24 molecule)
- CDH3 (cadherin 3)
- CEACAM1 (CEA cell adhesion molecule 1)
- CLEC5A (C-type lectin domain containing 5A)
- COL3A1 (collagen type III alpha 1 chain)
- COL5A2 (collagen type V alpha 2 chain)
- CXCL14 (C-X-C motif chemokine ligand 14)
- CXCL5 (C-X-C motif chemokine ligand 5)
- EMP1 (epithelial membrane protein 1)
- EPHX1 (epoxide hydrolase 1)
- FOSL2 (FOS like 2, AP-1 transcription factor subunit)
- GPM6B (glycoprotein M6B)
- GRIA2 (glutamate ionotropic receptor AMPA type subunit 2)
- H2AC6 (H2A clustered histone 6)
- HEPH (hephaestin)
- HERPUD1 (homocysteine inducible ER protein with ubiquitin like domain 1)
- HTRA1 (HtrA serine peptidase 1)
- ID1 (inhibitor of DNA binding 1)
- ID3 (inhibitor of DNA binding 3)
- ID4 (inhibitor of DNA binding 4)
- IDH2 (isocitrate dehydrogenase (NADP(+)) 2)
- ITPR1 (inositol 1,4,5-trisphosphate receptor type 1)
- KRT14 (keratin 14)
- NPTX2 (neuronal pentraxin 2)
- NTRK2 (neurotrophic receptor tyrosine kinase 2)
- RBKS (ribokinase)
- RPIA (ribose 5-phosphate isomerase A)
- SELENOP (selenoprotein P)
- SERPINE1 (serpin family E member 1)
- SLC26A2 (solute carrier family 26 member 2)
- SOCS2 (suppressor of cytokine signaling 2)
- TBX3 (T-box transcription factor 3)
- TCF4 (transcription factor 4)
- THBS1 (thrombospondin 1)
- ZIC1 (Zic family zinc finger 1)
